LJP006 MCF10A 24H-canertinib-10
Homo sapiens, Enrichr library LINCS L1000 Chem Pert

Set type: genes differentially expressed after treatment with a drug or compound
Resource: https://clue.io/

Up-regulated or higher (153):
A2M, ABCG2, ABHD4, ACKR3, ADGRG1, ADORA3, AKR1C1, AKR1C2, ALDH2, ALDH5A1, ALDOC, APOD, ASNS, ATP2B1, BAMBI, BHLHE41, BLVRB, BNIP3L, BTG1, C1orf54, C1R, C1S, CBS, CCPG1, CDKN1A,
CEMIP, CFB, CFD, CHAC1, CHI3L1, CLIC5, CYP1B1, DEFB1, DNASE2, ENO2, EPHX1, FADS1, FAM117A, FCGBP, FOXO4, FTH1, FZD7, GATA3, GDF15, GLRX, GPNMB, GPR137B, GPRC5B, GPX2, GPX3,
GRN, GSN, GULP1, H1-2, H2AC6, H2BC12, H2BC5, HLA-B, HLA-E, HLA-F, HLA-G, HMOX1, HSPA2, IFI27, IFIT1, IFITM1, IGFBP3, IKZF1, IRF9, ISG15, ITGAM, ITGB4, JUP, KCNJ2, KLF4,
KLHL24, KYNU, LAMP2, LCN2, LXN, LY96, LYN, MAN1A1, MDK, ME1, MME, MUC1, NDRG1, NEU1, NUPR1, OAS1, OPLAH, OPTN, ORAI3, P4HTM, PBXIP1, PCK2, PDGFD, PHGDH, PHYH,
PIK3C2B, PIK3R3, PIR, PLPP3, PNRC1, PROM1, PSAP, PTN, PTPRC, PYCARD, RARRES1, RNASET2, RORA, RRAGD, SCD, SCPEP1, SEL1L3, SERINC5, SERPINA3, SERPINF1, SLC12A2, SLC67A1, SPAG4, SPINT1, SQSTM1,
SSPN, STC1, STK38L, SULF1, SULT1A1, SYNE2, TF, TM7SF2, TMEM45A, TPP1, TRIM16, TRIM29, TSC22D3, TSKU, TXNIP, TYROBP, UCP2, VTCN1, WBP2, WDR45, WFDC2, WIPI1, YPEL1, YPEL5, ZMAT3,
ZNF292, ZNF423, ZNF91

Down-regulated or lower (112):
G3BP2, LBR, CCND1, TMEM97, HMGA2, SEPTIN11, TRIP13, ANXA3, MCM6, SHCBP1, CENPF, ABCE1, DEPDC1, PA2G4, CDC25A, MYBL2, CDCA3, MAP7, BUB1, CKS2, TPX2, MCM4, NCAPG, CDC6, AURKA,
KIF18B, PPIF, COTL1, CCNA2, AURKB, SRI, BIRC5, GART, MAD2L1, CDCA8, CALD1, SRM, CCNF, PFAS, MCM7, PPA1, CDC25B, PRMT1, DLGAP5, FJX1, EREG, TOP2A, DKK1, GTSE1, CEP55,
UAP1, KIF14, ASPM, MELK, CDKN2A, SNRPB, DBF4, RRM2, TACC3, GINS2, SPARC, SUV39H1, SMC4, IFRD2, KIF20A, POLE2, FOSL1, HJURP, SERPINB2, ACOT9, EGR1, PAICS, MCM10, CDC20, ITGA6,
F3, ATAD2, UBE2C, MCM3, CCN1, TGFBR2, DUSP6, UBE2S, SLC25A15, CDK1, MYCBP, DKC1, PNN, CSE1L, PLK1, AUTS2, GINS1, IPO5, UBE3C, BAZ1A, KIF23, CENPA, FN1, SUPT16H, RFC3,
PTTG1, PMP22, PPAT, FEN1, NOLC1, ANP32E, DPH2, TIMM13, DTL, SPC25, MKI67, PUS7
